Organism: Homo sapiens
Source: Enrichr library LINCS L1000 Chem Pert
Set type: genes differentially expressed after treatment with a drug or compound
Resource: https://clue.io/

Up-regulated or higher (103):
ABHD2, ACAN, ACSBG1, ACSL5, ADCY2, ADD3, ADH5, AKR1C1, AMACR, AMOT, ARIH1, ASRGL1, ATG3, ATP2A3, BAX, BLOC1S1, BMP10, C11ORF48, C1orf35, CACNB1, CAND1, CASP1, CASP10, CCL18, CD55,
CDC42, CDH3, CDHR1, CENPS, CGGBP1, CLDN15, CLDN7, CLN5, CMPK1, CNOT7, CPA4, CPN2, CPNE3, CPNE6, CPS1-IT1, CYP2W1, DAPK1, DMWD, DNAL4, DPT, DTX2, EGFR, EIF2B3, EPOR, ERLIN1,
FAM149B1, FERMT2, FOXG1, FRZB, GABRP, GFI1, GYG2, HCRTR2, HDGFL3, HEY1, HTR3A, IFNA2, IFNW1, JUN, MAIP1, PDX1, PGRMC1, PLA2G15, PLXDC1, PLXNA1, PLXND1, PMM2, POLR1HASP, PPARD, PPP1R14B,
PPP2R5D, PRNP, RETREG2, RPN1, SEC61A2, SH3BP5, SIKE1, SNCA, SNTB2, SSTR3, TFDP1, THAP11, TIPARP, VIPAS39, ZNF79, ZNF839, ZNF84, ZNF93, ZNHIT1, ZNHIT3, ZNRF4, ZP2, ZPBP, ZRSR2, ZSCAN12,
ZSCAN16, ZYX, ZZEF1

Down-regulated or lower (117):
AASS, ABCG1, ACTB, ALDH9A1, ALDOA, ALOX12, AMD1, ANO10, APBB2, ARID5B, ARL1, ARMH3, ASS1, ATF4, ATP10B, B4GALT3, BAP1, BBLN, BCL6, BHMT2, BNIP3, BRD3OS, BRINP3, C14orf93, CA4,
CALCRL, CAPRIN1, CASKIN2, CCL18, CCL8, CD86, CD8A, CD8B, CDC16, CDH17, CES3, CHIC2, CLDN11, CLEC1B, CLIP1, CLTC, CMKLR1, COL1A1, COLGALT2, CTRL, DCK, DHRS11, DIAPH2-AS1, DICER1, DNAH6,
DRD1, DUSP3, DUSP7, DUT, EGFR, EID1, ELAVL4, ESR1, FBXO9, FLAD1, FLJ42627, FMO2, FOLH1, FXYD3, GNAS, GNG5, GPLD1, GPM6A, GUCY1A2, HDAC6, HHLA1, HNRNPH2, HSPH1, IFFO1, IKBKE,
IL1A, IQGAP1, KAT6A, KCNMA1, KIF14, KLHL35, LAGE3, LHCGR, LOC100506162, LSM14A, LSR, MAP2K5, MARS1, MELK, MYL9, NALF2, NENF, NPEPL1, NPHP4, P4HA2, PHC1, PLEKHH3, PPP2R5D, QKI, RALA,
RBM6, SPAG7, SYPL1, TM9SF3, TMEM109, TOPBP1, TP53BP1, TSPAN3, TXNL4B, WASF3, ZNF329, ZNF586, ZNF821, ZNF862, ZWILCH, ZWINT, ZXDB

Set: CPC007 HT29 24H-ncgc00183226-01-10.0
